Gene list: 9hr tiopronin
Species: Rattus norvegicus
Database: Enrichr library TG GATES 2020
Set type: genes differentially expressed in rat or human cells and tissues after a compound
Resource: https://toxico.nibiohn.go.jp/english/

Genes (152):
Zfp354a, Gadd45a, Hnrnpu, Pdk4, Eci1, Abhd2, Prkab1, Tnfaip3, Cldn25, Ech1, Ip6k2, Slc6a6, Sgf29, Hpse, Gpt2, Rsrp1, Sema3c, Crem, Acer2, Retreg1, Tsku, Spice1, Ppcs, Pltp, Masp2,
Prpf4b, Pald1, Rhobtb1, Slc25a10, Nfil3, Ccn2, Mafg, Abhd3, Polg2, Adh1c, Synpo, Itga2b, Mid1ip1, N4bp2l1, Bcl6b, Enpp5, Eri2, Proser2, Gadd45b, Rapgef5, Alas1, Thbd, Nedd9, Hes1, Egr1,
Cyp4a3, Cavin3, Sphk2, Eef2k, Tom1l2, Kifc2, Acot2, Ptgis, Irf2bp2, Cd200r1l, Pptc7, Klf6, Slc16a10, Enc1, Gskip, Fkbp5, Tubb2a, Itgb5, Tsc22d3, Hyls1, Bcl6, Onecut1, Il13ra2, Nrep, Card10,
Slc2a5, Pea15, Fam180a, LOC100912093, Rbpj, Dact1, LOC102551251, Spring1, Cadm1, Ccnl2, S1pr2, Tmem184c, Slc25a33, Pkdcc, Wsb1, Cldn10, Nfe2l2, Crebrf, Cish, Adora2b, Sv2b, Fads2, Chd7, Strbp, Ggt5,
Cebpb, Atxn1l, Slc25a32, Csrp1, Jam2, Paqr9, Me1, Gpam, Gstm3, Mt2, Pcdh20, B4galnt1, C11h21orf91, Lpin1, Cyp4a8, Ncald, Cmc1, Pim3, Klf15, Slc25a25, LOC100912602, Ildr2, Sqor, Lrp2, Fmo1,
Rps24, Mcrip2, LOC102546992, Nfkbia, Ctps2, Rtp3, Rasgef1b, P4ha1, Slpi, Rbm39, Mat2a, Per3, Foxa2, Prkra, Nr0b2, Pde4b, Mfsd2a, Rhof, Casp4, Rab30, Adipor2, Tstd3, Wfdc2, Ackr4, Hsdl2,
Aldh1b1, Gde1
